A549 CEDIRANIB 100NM 24H
Homo sapiens, Enrichr library Sciplex Drug Perturbation Signatures 2025

Set type: genes differentially expressed after treatment with a drug or compound
Resource: https://jaspar.elixir.no/

Up-regulated or higher (500):
ABCC1, ABCC2, ABHD12, ABHD2, ACBD6, ACTG1, ACTN4, ADAM9, ADIPOR2, AFDN, AFF1, AGTPBP1, AKAP10, AKR1B10, AKR1C2, AKR1C3, ALDH1A1, ALDH3B1, ALG1, ANKRD11, ANKRD28, ANKRD33B, ANP32A, ANTXR1, ANXA1,
ANXA2, AP2B1, APBB2, APLP2, AQP11, ARHGAP1, ARHGAP11A, ARPC3, ASCC1, ASPH, ATAD2, ATAD5, ATG13, ATIC, ATP2B1, ATP2C1, ATP5F1A, ATP5F1B, ATRX, ATXN10, B4GALT4, BAZ1A, BAZ2A, BBX, BCAP31,
BRD2, BRD4, BSG, CA12, CABLES1, CACUL1, CADM1, CADM2, CALR, CAMK2D, CAPZB, CASP8AP2, CAV1, CAVIN1, CBFA2T2, CBR1, CBX3, CCDC88C, CCDC91, CCT3, CCT7, CD151, CD44, CDC123, CDCA2,
CDR2, CELF1, CELSR1, CENPB, CENPE, CENPF, CEP128, CERS6, CHCHD3, CHST11, CINP, CLASP2, CLDN2, CLIC1, CLPTM1, CLSPN, CNOT1, COA1, COL18A1, COX15, CREB1, CRIM1, CSNK1G2, CTSD, CUL3,
CYBA, CYRIB, DAD1, DAND5, DCAF10, DCBLD1, DCBLD2, DCTN2, DDOST, DDRGK1, DDX46, DDX5, DDX6, DHCR7, DHRS3, DHX9, DIAPH2, DIAPH3, DLG1, DNAJC3, DNAJC9, DNM1L, DNMBP, DNMT1, DRAP1,
DSC3, DTL, DTYMK, DYNLL1, EARS2, ECPAS, EEF1A2, EEF2, EIF1, EIF2AK2, EIF3G, EIF3K, EIF4G1, EIF4G2, EIF5AL1, ELMOD3, ELOVL7, EMC10, EMC7, EMP2, ENO1, EPAS1, EPB41L4A, EPHB4, ERGIC1,
ERLIN1, ESYT1, EXO1, EZH2, FBXL20, FBXO11, FBXW11, FGFR4, FKBP4, FLNA, FLNB, FMNL2, FOXM1, FTH1, FTL, FTO, FYCO1, GAB2, GABPB1, GABRB3, GALK2, GANAB, GAPDH, GCLM, GCNT2,
GEMIN5, GGCX, GINM1, GINS1, GINS4, GNA11, GNAL, GNAS, GNB2, GNG12, GNPDA1, GPBP1L1, GPC1, GPX2, GRIN2B, GSR, GSTP1, GTF2I, GTF3C1, H1-3, HACD3, HCFC1, HECW1, HMGA2, HMGCS1,
HNF1A, HNRNPA2B1, HSP90AA1, HSP90B1, HUWE1, IDH3B, IFFO2, IGF2BP3, IGFBP4, IGSF11, ILF3, INSL4, IQGAP3, IRF2BP2, IRF2BPL, ITPR3, IWS1, JADE2, JOSD2, KANK1, KANSL1, KCTD15, KDELR1, KIAA0319, KIAA1549,
KIF11, KIF14, KIF20B, KIRREL1, KLF12, KMT2C, KPNB1, KRT18, KRT7, KRT8, KSR1, KTN1, LAMP1, LAMP2, LBR, LCOR, LIMS1, LIN52, LMAN2, LMNA, LMTK2, LNPK, LRP8, MAN1A2, MAN2A1,
MAP1B, MAP3K9, MAP4, MAP4K4, MAP4K5, MAP7, MARCHF6, MARCHF7, MBOAT7, MFSD6, MKI67, MLLT3, MMS22L, MPZL1, MRPL13, MRPS27, MRTFA, MSH2, MSI2, MTA3, MTR, MTREX, MYEOV, MYO10, MYOF,
NAP1L1, NAT8, NCAPD2, NCAPG2, NCLN, NCOR2, NDUFB11, NEBL, NIPBL, NIPSNAP1, NMT1, NOL10, NOP56, NR1H2, NR2F6, NRCAM, NRDC, NRIP1, NRP1, NUCKS1, NUDC, NUDT5, NUFIP2, NUP62, NUP88,
PA2G4, PACSIN2, PALS1, PAPOLG, PBX1, PCM1, PCSK5, PDE4B, PDE4D, PDE7B, PDSS2, PELI1, PHGDH, PKM, PLCH1, PLPP2, PNN, POLA1, POLD3, POTEF, PPIB, PPM1G, PPP1CA, PPP1R10, PPP1R14B,
PPP1R9A, PPP3CA, PPP6R3, PRC1, PRDX1, PRELID2, PRKDC, PRKRIP1, PRMT1, PRPF40A, PRR12, PSMB6, PSMD11, PSME3, PTMA, PTPN11, PTPN14, RAB10, RAB33B, RABEP1, RAD23B, RAD51B, RAP1GAP, RARB, RB1,
RBBP6, RBM15, RBM47, RBMX, RBPMS, RERE, RMI1, RNF19A, RNF43, ROCK2, RPL18, RPL27A, RPL37, RPL38, RPL39, RPL4, RPL7, RPLP0, RPLP1, RPS10, RPS29, RPS4X, RPS5, RPS6, RPS8,
RPS9, RPSA, RREB1, RSF1, RTCB, RTF2, RTN3, RTN4, S100A10, S100A11, S100A6, SAMD4B, SAMD8, SBF2, SCAMP3, SCARB2, SCFD1, SCN8A, SEC16A, SELENOI, SEPTIN9, SET, SF3A2, SF3A3, SFTPA2,
SGCE, SHLD2, SKAP2, SKIC3, SLC19A1, SLC25A3, SLC35B4, SLC38A6, SLC39A10, SLC3A2, SLC4A1AP, SMAD3, SMARCA4, SMARCC1, SMC4, SMCHD1, SNRPB, SNRPE, SPTBN1, SREBF2, SRFBP1, SRGAP2, SRRM2, SRSF7, SSH2,
SSR2, ST3GAL2, STIL, STK39, SUPT3H, SYNE2, SYNM, SYTL2, TAGLN2, TANGO6, TCF7L2, TENT4B, TET2, TET3, TGOLN2, THOC2, TIMM50, TIMP2, TKT, TLR6, TM4SF20, TMBIM6, TMED8, TMEM160, TMOD3,
TMTC3, TNPO1, TOM1L2, TOP2A, TOP6BL, TOPBP1, TP53I11, TP63, TPR, TPX2, TRA2A, TRIM28, TRPM7, TTC1, TTC17, TUBA1B, TUBB, UBE2D3, UBE2G1, UBE2G2, UBE2O, UGDH, UPF2, UQCR11, UQCRFS1,
USP21, UTY, VARS1, VASP, VCAN, VCP, VGLL4, VPS35, WASL, WDFY3, WDR37, WWC1, XPC, XRCC6, XXYLT1, YBX1, YWHAB, YWHAE, ZBTB4, ZBTB43, ZBTB5, ZFC3H1, ZNF148, ZNF217, ZNF618

Down-regulated or lower (500):
NTRK3, HDAC8, PICALM, GALNT1, IRS2, PTPN2, BIRC6, CNTN1, EPHX1, CTNNA1, PTPRA, ABCC3, GPC6, TM4SF1, SUPT16H, WRN, EXOSC10, RAB11FIP3, COL4A5, ARHGAP5, ZKSCAN1, PRICKLE2, MAGI2, B4GALT1, NF1,
MCTP1, EIF3A, PRR14L, FAM222B, SPIDR, NETO2, AHNAK2, UBR3, ROCK1, KRT81, TNRC6A, SLC2A3, TOR1AIP2, LGR4, SPAG9, KIDINS220, RAB6A, GALNT15, USP9Y, RHPN2, SLC23A1, KIFC3, ZNF638, LPGAT1, SLC37A3,
ANKRD10, CDC50A, PDXK, AKAP13, SLC38A2, CDK19, ARHGAP24, EXOC6B, RPL19, ATXN3, LPP, ZBTB20, LRP11, SMOX, RILPL1, NRG1, WDR33, CACNA1D, PPP1R21, MDN1, MKLN1, GOLPH3L, RPH3AL, PCED1B, ETFA,
TCF12, PGM2L1, TBC1D15, TRAPPC9, PDE8A, ITFG1, EZR, AP1S3, PERP, SOS1, SLTM, PIKFYVE, ANAPC7, DENND5B, MYO1E, TRAF3, PON2, ZSWIM7, RRP7A, CPEB4, CPEB2, SMOC1, CEACAM6, DDB2, CLASRP,
ACTR3, ANKRD23, USP3, RBM33, GOLM2, GSE1, PSMD4, PTPRM, REL, ERC2, GPRIN3, CHPT1, PLCB4, TPM4, MICU1, ACACA, TUBD1, PLAUR, GRAMD1B, GRAMD1A, TAOK1, ZMYND8, SIPA1L3, ATOSA, N4BP2L2,
NFATC3, AQR, SLC35F3, PARD3B, ASAP1, FILIP1, DNAH14, YAP1, RPL36, ATAD2B, SEC23IP, SMAD2, LITAF, WWC2, FNDC3B, SH3PXD2B, ADCY9, HIP1, HDGFL3, CYSTM1, ARHGEF3, CST1, ORAI2, VCL, STAT3,
AP1G1, ALDH3A1, ZFHX3, TNFRSF1A, VPS13C, LRMDA, ARIH1, DENND4C, TXNRD1, IMMP1L, ACYP2, GPCPD1, NINL, PAWR, PPP1R12B, UBE2E2, RPS12, NKTR, P4HA1, DRC8, PCNX1, ARFGEF3, RNF34, TM4SF4, NFIA,
EPS15, LTBP1, TSEN2, SSH1, EVA1C, OLA1, FAM168A, NFAT5, JMJD1C, ANXA4, BTBD7, FGF13, ABCA1, STX8, COP1, GNS, APP, FRMD3, SOX4, MAML3, PRTG, TMTC2, CYP2S1, CCT4, TBC1D2B,
MAD1L1, ZFR, GTPBP4, CNOT10, LXN, DUSP4, PLA2G4A, SERF2, KMT2A, BMPR1B, SLC25A21, TNRC18, CDR2L, SLC2A13, INTS7, CYB5B, PHLPP1, USP9X, TTC28, ZNF592, NCOA2, MEGF8, FAF2, FHIT, PLS1,
USP34, PIP5K1A, CASP8, PAPPA, DYM, NTN4, GRIN2D, SPATS2, ZCCHC2, ERRFI1, RBM39, ZNF652, NAP1L4, TM7SF3, GSPT1, CLASP1, PDPR, PTBP3, HSPG2, USP53, PRKCA, ELL2, XRCC5, ZNF254, ABCC4,
NQO1, TLK1, CAMK1D, UBE2E1, TMEM156, STYXL1, TFPI, RIC8B, NUMB, MDM2, ATRN, NCOA1, RPL8, RHOBTB1, TPM3, EIF3H, PCSK6, RNF24, HNRNPD, FRMD4A, ATE1, AGFG1, R3HDM2, ADAR, SYNRG,
RASAL2, RAB3GAP2, LARS2, MGAT5, SH3D19, NCOR1, FRK, ASH1L, RB1CC1, MYADM, HNRNPL, SMG1, PTGR1, OSGIN2, ZFP36L2, TMSB10, FOXP1, MYO1D, TFDP2, FBXL17, NPAS2, FCGBP, CCDC125, ABTB3, ACSL4,
ZNF609, PSEN1, ATXN1, GPD2, CTSB, SEC23A, SF3B3, DUSP16, HACD2, ITGB4, DTNB, LAMA5, NAA35, SVIL, AKR1C1, ABL1, TTC7A, UBR1, BCAR3, TBC1D8, AFF4, KIF13A, RBMS1, TANC2, SLC7A5,
CFH, RBL1, TAF15, LGALS3BP, HIF1A, ARHGEF28, ABCC5, SEZ6L2, RNF145, LAPTM4B, EVI5, NT5C2, MFSD8, CUX1, UBE3C, SLC25A43, AGR2, EIF2S3, MRPS34, SLC39A11, RPS17, CDK17, PAN3, ARHGAP26, GMPS,
SNX5, ITGB5, DGKD, TMEM230, RRAS2, TRIP12, SEC22A, ERGIC3, FER, NOSTRIN, ARID1B, SLC38A1, CHKA, ATP13A3, OXSR1, ATM, LIMCH1, EFNA5, GALNT10, MUC5AC, ETF1, MAGED1, BABAM2, VEZT, XIAP,
CLMN, ITSN2, CEP112, SLC25A37, RNF149, DSCAM, ARHGAP12, AAK1, RIN3, SLC45A4, S100A4, ARHGAP35, IGF2BP2, SOCS6, RICTOR, ZNRF3, THSD4, DBF4B, WWP1, PLEKHM3, COL5A2, PSMA7, DOCK9, AHCYL1, MOB1A,
MUC5B, PATJ, FAM107B, TRIO, WWOX, BCL2L1, PLA2R1, ANKRD17, MAST4, YWHAG, NEDD9, ACSL3, BAIAP2L1, COL27A1, EFHC1, UCK2, CFAP36, CALCOCO2, RPL28, RNASE1, SMAD6, ERC1, KPNA4, SARAF, TXNDC12,
GMDS, NR3C1, FGA, CHD7, TNFRSF21, GPHN, BCAS3, PIGF, NUAK1, CPLANE1, GDNF, KLHL22, DSTN, INPP4B, SERINC5, PDLIM5, CLIP2, OGA, SUCLG2, TSPAN15, CP, AKAP12, DDX17, AGAP1, PDE10A,
IMMP2L, LRBA, MACF1, SUPT6H, GNE, DHX57, CNTNAP3B, MLPH, ZFAND3, PARP4, CACNA2D1, SETBP1, NARS2, HDLBP, ETHE1, PRKD3, MPRIP, CABIN1, KAT6B, SP100, PHF3, ADGRA3, POLR1A, NSMCE2, USP47,
CPNE8, CLTC, LMBR1, NECTIN2, MACROD2, SHTN1, ANKRD44, ECT2, ARL15, PIR, STAT5B, MLLT10, SF3B2, SEC11A, MTHFD1L, ZMYM2, WDR20, CYP24A1, GFM1, SHLD1, TGFBR2, CDH2, ETNK1, TBC1D5, IMMT
